Organism: Homo sapiens
Source: CM4AI KOLF21J CRISPRi Gene Perturbation Atlas, Harmonizome

Up-regulated genes (294):
ACKR3, ACTA2, ACTL6B, ADGRA1, ADGRF5, ADPGK, AKR1B15, AMD1, ANXA1, ARHGAP15, ARMC12, ASTL, ATAD3B, ATAD3C, ATP10B, ATP1A4, ATP6V0C, ATXN1, AZGP1, B4GALNT1, BCDIN3D, BCLAF1, BEAN1, BPIFB4, BRICD5,
BZW1, C11orf96, C19orf73, C1QTNF1, C8orf58, CA1, CA9, CABLES1, CAMK2A, CARD18, CATSPER3, CBLN3, CCDC28A, CCDC40, CCN5, CD300A, CD79A, CDC20B, CDH2, CFAP126, CFAP221, CFAP43, CHRNA6, CHRNG, CISH,
CLIP4, CMTM2, COL15A1, COL5A3, CRHR1, CSDC2, CSNK2A2, CST7, CSTL1, CT55, CX3CL1, CYS1, DAND5, DDX39B, DHX32, DNAAF3, DNAH2, DPEP2NB, DPP3, EIF2AK3, ERFE, ERP44, EXOC3L4, EZHIP, FAM180A,
FAM221B, FAM86B2, FBXL16, FCER1G, FDFT1, FGF4, FITM1, FLRT3, FNDC9, FNTA, FRG2C, GABRA1, GABRD, GABRR1, GCOM1, GDF10, GFRAL, GIN1, GJD3, GLMN, GLOD5, GLRB, GNG5B, GNGT2, GOLGA6L7,
GOLGA8T, GPR34, GPR37L1, GPR52, GPR78, GRAMD1A, GRIN3A, GSC2, GUCY2F, GYS1, H3-7, HAL, HHEX, HIGD1C, HLA-G, HOGA1, HORMAD2, HSD17B13, IDH1, IL21R, INCA1, KBTBD3, KCNA7, KCNMB1, KCTD4,
KHDRBS1, KIF12, KIF22, KLF1, LCNL1, LDHC, LEAP2, LGR6, LHX2, LHX3, LIMS3, LITAF, LPAR5, LPO, LRG1, LRP8, LRRC55, LRRIQ4, LRTM3, LTF, LY6G6C, LYG1, LYNX1, MAEL, MAFF,
MARCHF9, MATR3, MCOLN3, MEIOSIN, MMP25, MPP4, MSANTD1, MSX2, MTCH1, MXRA8, MYH3, MYL7, NAP1L2, NOX1, NPIPB7, NPPC, NSUN5, NUTM2B, OCM, OPLAH, OPRL1, OR13G1, OR2B6, OR56A4, OVOL1,
P2RX7, P2RY13, PARVA, PAX5, PCDHA6, PCDHB14, PDCD1LG2, PDE6C, PDSS1, PFKFB1, PIGF, PIP, PLCZ1, PLGLB1, PRSS54, PTCH2, PTGR3, PTH1R, PVRIG, PWP1, RAD9B, RASA1, RASD1, RBM12B, RDH16,
RELN, RGCC, RGPD3, RNF10, RNF41, ROBO4, RUFY4, RUNX3, SAMD5, SCART1, SCML4, SERPINA11, SERPINA5, SERPINB9, SFTPB, SH3TC2, SHFL, SLA2, SLC12A3, SLC17A7, SLC1A3, SLC22A13, SLC26A7, SLC2A4, SLC36A2,
SLC38A8, SLC45A1, SLC7A1, SLITRK1, SMAD6, SMIM34, SMIM41, SMKR1, SMYD1, SNX4, SPAG6, SPATA31C1, SPATA9, SPINK6, SPINT2, SPMIP9, SPN, SPRN, SSMEM1, ST18, STUB1, STX11, SVOP, TADA2B, TBX10,
TBX20, TEKT2, TERB1, TEX12, TEX48, THEM6, TICAM1, TIMD4, TLCD3A, TMC2, TMEM170A, TMEM204, TMEM237, TMEM31, TMIGD1, TMPRSS5, TOMM40L, TP53BP1, TPTE2, TRIOBP, TRPM8, TRPV3, TTC29, TXNDC12, UNC45B,
UQCRFS1, USP40, VCP, VIT, VWA7, WDR17, WDR97, WEE2, WNT5A, WSB2, WWC1, ZBTB38, ZC2HC1B, ZNF445, ZNF490, ZNF492, ZNF541, ZNF835, ZSCAN5B

Silenced gene: U2SURP
